Organism: Homo sapiens
Source: Harmonizome dataset LINCS L1000 CMAP CRISPR Knockout Consensus Signatures
Set type: gene perturbation
Association: gene-gene associations by differential expression of gene A following perturbation of gene B
Measurement: gene expression by L1000 assay

Increased expression (250):
SRGN, MAP7, DCXR, ACAT2, PLAT, NME4, BAMBI, FGFR3, MDFIC, RARRES1, PITX3, AK4, HK1, FAM171A1, GPM6A, ALCAM, SLC39A8, MMP12, PRKD3, DIRAS3, CRELD2, AQP4, SLC2A4RG, FBXO11, CPVL,
ITGAE, DCK, BIRC5, CDC42, IRX5, ENG, LMNB1, SORL1, ADD3, NR2F1, NTS, PTPRZ1, MNAT1, SLC44A4, METRN, HS2ST1, FCGBP, RPA3, CDCA4, MMP1, TMEM38B, RFNG, HIP1, SLC4A4, CLC,
NUDT21, ENC1, HS3ST1, SUB1, BBOX1, PLPBP, SLC22A4, ADORA2B, LAPTM5, TCF21, KIF15, PRR5L, ARL3, TEX30, PMP2, B3GNT1, FGFR4, RNASE6, NEK4, RGS1, CXCL6, VIM, DAB2, MPO, FJX1,
NPM3, LIG1, NRGN, CCNF, SIVA1, BEX3, SMARCD2, PRPF4, MLF1, OAT, TPM2, RNASEH2A, RAD54B, S100A8, BASP1, BNIP3, IDH2, NPRL2, CXCL14, ABHD10, RCN2, TLR4, NUCKS1, GBA3, IGFBP2,
SELL, SLC15A2, BCL2A1, FTO, FABP7, PPBP, TMEM231, BAX, TMEM47, ASCL1, SAMSN1, ECI2, ERLIN2, CA2, TCEAL9, RNASE2, NDRG2, FABP1, DLST, EVI2A, RGS10, DOK5, PITPNC1, TRIP13, ANPEP,
EREG, ZW10, ADAMDEC1, NRN1, SUCLG2, IFT27, PIP5K1B, FBP1, TDP1, RPP40, PDE4B, AMACR, SLC12A1, GYPC, CXCL5, ITGB3BP, PHACTR1, CEBPA, POLE2, PTDSS1, LEFTY1, RPS6KA2, BHLHE41, HBB, CNR1,
PCYOX1L, CBFB, GPSM2, KLRB1, PCSK1N, AMD1, GLO1, UQCRC1, SPARC, TRPS1, HADHA, P4HA1, CSPG5, DAXX, ZBTB18, IFRD2, POLR2I, RUBCNL, SPCS1, PID1, ZNF274, H1-10, PROM1, SERPINE2, HOXC10,
GCA, MOCS2, IFT52, NCAN, ALDH6A1, CTSS, RASSF2, ADI1, ACYP2, HOXC6, RPL39L, DLGAP5, IMPDH2, DGKZ, OIP5, SOSTDC1, DEFA4, SPC25, LTBP1, CD59, OLR1, KIF20A, GFAP, SMYD3, TMEM158,
COTL1, ALDOC, CRYM, CAMLG, RAD51, MAB21L2, KIFC1, CSF2RB, PRG2, OLIG2, NUP85, PRR7, ELANE, MRPL58, HSPA13, GINS1, TFDP1, CXCL12, NPR3, APOO, SUMO3, ZBED8, FAM107A, LOX, RAD23B,
PARPBP, ANXA6, TNC, LRP4, SEL1L3, ELK3, MYB, TPM4, RNASE1, GAS1, CCKBR, PRKACB, CYFIP1, TOMM34, LAGE3, SRR, THAP1, SET, TBXA2R, DHFR, DPYD, SNRPD2, PSRC1, FKBP10, THAP11

Decreased expression (250):
HSPA1A, AKR1C2, CHAC1, ASS1, LGALS3BP, CASP7, MX1, ASNS, KRT14, AKR1C1, IFI27, CDKN1A, ISG15, PEG10, S100P, CXCL13, COL14A1, HSPA6, ACSL1, OAS1, ATF3, COL15A1, SERPINA1, IFI6, HSPB8,
AKR1C3, TFPI2, CCL20, PERP, YBX3, AKR1B10, IFI44L, ALDH1A1, GPRC5A, NEAT1, CFB, C1S, TIPARP, HSPB1, EGR1, SFN, STK26, INPP4B, HSPH1, ALB, FBLN1, AIM2, KRT17, CCN3, PARP12,
AZGP1, FIS1, SSX1, FGA, LUM, GPX3, IFIT3, RHOBTB3, CTSA, LYST, FGG, CXCL10, CRISPLD2, DSP, SPINK1, H2BC12, IER5, DDIT3, UBR4, POLR2D, IGF2R, PRSS23, CD55, IGF2BP3, SPON2,
RALB, TGFBI, RGS16, MET, SCGB1D2, MFAP4, LEF1, DYNLL1, G0S2, ADGRG2, DCLK1, MIR22HG, IL32, TENT5A, ISG20, GBP2, LGALS8, TNFRSF21, IFIT1, CKM, TNNC2, LAMB3, GCH1, ACTC1, ACTA1,
PNN, OSR2, GULP1, PLK2, H2BC5, OAS3, KLHL41, CRYAB, INHBB, ADIPOQ, DHRS2, LAMB1, MX2, OGT, DCN, HSPG2, PLXND1, RARRES2, TGFA, DNAJB2, KLK11, MBOAT7, CFD, AOPEP, ORM1,
ITSN2, TTN, IGHMBP2, FGB, KMT5B, HERC6, XAF1, VGLL4, MAT2A, THBS4, STC2, PCP4, ITIH5, OGN, NIT1, FILIP1L, IRF7, COL16A1, DNM1L, AMOTL2, GCNT3, REV3L, PPL, PTP4A3, NOTCH2NLA,
APOD, CAV1, SERPINF1, MLLT11, CDC34, BMP2, NAMPT, SV2B, FN1, PDGFC, PLAAT3, OFD1, SLC38A1, APOH, AKAP9, RBM26, TNFRSF10B, CHRDL1, ANKRD11, MCM2, SLC2A6, L1CAM, HGD, COCH, RUNX1T1,
EMP1, IFI30, TIMM17B, JUP, RND3, MBNL2, FMOD, HMGN3, TGM2, EIF5B, CCL19, RHOB, DNAJA1, LAMA2, VLDLR, CTSL, FHL2, KDM6A, TLE1, MMP2, AGR2, PRRC2C, SERPING1, SOX4, GEM,
CHIC2, RSAD2, ZFAND5, PLCB1, TNNC1, FGFR1, NEFH, WSB1, SKIC2, NPIPB3, EGFL6, IRS1, GLRX, CX3CR1, NR4A1, ELF4, CALCA, PHLDA3, PPARG, PCBD1, RBM47, GLS, TMEM135, AOC3, CCNG2,
SAMD9, ULK1, CIDEC, LY6E, RNF6, TRIP12, IFI35, MED13, ITGA7, SETBP1, ZFC3H1, TRIB3, TM4SF1, TTR, MVP, CP, FKBP11, ZFPM2, PSAP, RIGI, GOLGB1, TTC39A, SYNE3, VEGFA, DDX60

Gene list: CACNA1F
calcium channel, voltage-dependent, L type, alpha 1F subunit. This gene encodes a multipass transmembrane protein that functions as an alpha-1 subunit of the voltage-dependent calcium channel, which mediates the influx of calcium ions into the cell. The encoded protein forms a complex of alpha-1, alpha-2/delta, beta, and gamma subunits in a 1:1:1:1 ratio. Mutations in this gene can cause X-linked eye disorders, including congenital stationary night blindness type 2A, cone-rod dystropy, and Aland Island eye disease. Alternatively spliced transcript variants encoding multiple isoforms have been observed. [provided by RefSeq, Aug 2013] (NCBI Entrez Gene Database, 778)
Link: https://ncbi.nlm.nih.gov/gene/778
